Gene list: CRCGN014_HEPG2_24H:D10
Species: Homo sapiens
Database: Harmonizome dataset Carcinogenome Chemical Perturbation Carcinogenicity Signatures
Description: toluene diisocyanate 40.8 um perturbation at 24 h in HEPG2 (Carcinogenome)
Set type: small molecule perturbation
Association: gene-small molecule perturbation associations by differential expression of gene following small molecule perturbation
Measurement: gene expression by L1000 assay

Increased expression (23):
- ADRB2 (adrenoceptor beta 2)
- INPP4B (inositol polyphosphate-4-phosphatase type II B)
- PPARG (peroxisome proliferator activated receptor gamma)
- TIAM1 (TIAM Rac1 associated GEF 1)
- RPP38 (ribonuclease P/MRP subunit p38)
- SYNE2 (spectrin repeat containing nuclear envelope protein 2)
- IKZF1 (IKAROS family zinc finger 1)
- CHMP6 (charged multivesicular body protein 6)
- MCOLN1 (mucolipin TRP cation channel 1)
- SQOR (sulfide quinone oxidoreductase)
- MOK (MOK protein kinase)
- MLLT11 (MLLT11 transcription factor 7 cofactor)
- CCNF (cyclin F)
- INTS3 (integrator complex subunit 3)
- CDPF1 (cysteine rich DPF motif domain containing 1)
- SOCS2 (suppressor of cytokine signaling 2)
- FZD7 (frizzled class receptor 7)
- BDH1 (3-hydroxybutyrate dehydrogenase 1)
- NOSIP (nitric oxide synthase interacting protein)
- GNAI1 (G protein subunit alpha i1)
- SRC (SRC proto-oncogene, non-receptor tyrosine kinase)
- PPIC (peptidylprolyl isomerase C)
- DNAJB2 (DnaJ heat shock protein family (Hsp40) member B2)

Decreased expression (37):
- VAT1 (vesicle amine transport 1)
- CHMP4B (charged multivesicular body protein 4B)
- PCNA (proliferating cell nuclear antigen)
- LDHD (lactate dehydrogenase D)
- TLR4 (toll like receptor 4)
- ITFG1 (integrin alpha FG-GAP repeat containing 1)
- SLC25A13 (solute carrier family 25 member 13)
- TM9SF2 (transmembrane 9 superfamily member 2)
- TUBB6 (tubulin beta 6 class V)
- KDM3A (lysine demethylase 3A)
- CDC20 (cell division cycle 20)
- DHRS7 (dehydrogenase/reductase 7)
- POLR2I (RNA polymerase II subunit I)
- IARS2 (isoleucyl-tRNA synthetase 2, mitochondrial)
- YTHDF1 (YTH N6-methyladenosine RNA binding protein F1)
- SCAND1 (SCAN domain containing 1)
- ALDH1A1 (aldehyde dehydrogenase 1 family member A1)
- TARBP1 (tRNA guanosine 2 -O-methyltransferase TARBP1)
- ANO3 (anoctamin 3)
- GSE1 (Gse1 coiled-coil protein)
- SNX11 (sorting nexin 11)
- DGKB (diacylglycerol kinase beta)
- HERPUD1 (homocysteine inducible ER protein with ubiquitin like domain 1)
- CTNND1 (catenin delta 1)
- CLIP3 (CAP-Gly domain containing linker protein 3)
- RGS9BP (regulator of G protein signaling 9 binding protein)
- HMGCS1 (3-hydroxy-3-methylglutaryl-CoA synthase 1)
- GPR6 (G protein-coupled receptor 6)
- ARC (activity regulated cytoskeleton associated protein)
- PPP1R9A (protein phosphatase 1 regulatory subunit 9A)
- PECR (peroxisomal trans-2-enoyl-CoA reductase)
- ZNF345 (zinc finger protein 345)
- ADORA2A (adenosine A2a receptor)
- ERC2 (ELKS/RAB6-interacting/CAST family member 2)
- HMG20B (high mobility group 20B)
- CYP39A1 (cytochrome P450 family 39 subfamily A member 1)
- FBXL7 (F-box and leucine rich repeat protein 7)
